BRD-K84881516_Thiophene-2-carboxylic acid benzothiazol-2-ylamide MLS-0446110.0001_HEPG2_6.0_h_10.0_um
Homo sapiens, Harmonizome dataset LINCS L1000 CMAP Signatures of Differentially Expressed Genes for Small Molecules

Set type: small molecule perturbation
Association: gene-small molecule associations by differential expression of gene following small molecule perturbation
Measurement: gene expression by L1000 assay

Increased expression (60):
- 1060P11.3
- ABHD4 (abhydrolase domain containing 4, N-acyl phospholipase B)
- ADIRF (adipogenesis regulatory factor)
- AKR1B10 (aldo-keto reductase family 1 member B10)
- AKR1C1 (aldo-keto reductase family 1 member C1)
- AKR1C2 (aldo-keto reductase family 1 member C2)
- AKR1C3 (aldo-keto reductase family 1 member C3)
- ALDH3A1 (aldehyde dehydrogenase 3 family member A1)
- AREG (amphiregulin)
- ATF3 (activating transcription factor 3)
- BAG3 (BAG cochaperone 3)
- BEX1 (brain expressed X-linked 1)
- CDC25B (cell division cycle 25B)
- CEACAM6 (CEA cell adhesion molecule 6)
- CEBPB (CCAAT enhancer binding protein beta)
- CES1 (carboxylesterase 1)
- CPM (carboxypeptidase M)
- CYTH1 (cytohesin 1)
- DKK1 (dickkopf Wnt signaling pathway inhibitor 1)
- DNAJB4 (DnaJ heat shock protein family (Hsp40) member B4)
- DNAJC12 (DnaJ heat shock protein family (Hsp40) member C12)
- DUSP6 (dual specificity phosphatase 6)
- ELF1 (E74 like ETS transcription factor 1)
- EMP1 (epithelial membrane protein 1)
- EREG (epiregulin)
- FOXF1 (forkhead box F1)
- FTH1 (ferritin heavy chain 1)
- G6PD (glucose-6-phosphate dehydrogenase)
- GCLC (glutamate-cysteine ligase catalytic subunit)
- GCLM (glutamate-cysteine ligase modifier subunit)
- GPER1 (G protein-coupled estrogen receptor 1)
- H1-0 (H1.0 linker histone)
- HMOX1 (heme oxygenase 1)
- ID1 (inhibitor of DNA binding 1)
- ID2 (inhibitor of DNA binding 2)
- ID3 (inhibitor of DNA binding 3)
- IRS2 (insulin receptor substrate 2)
- JUN (Jun proto-oncogene, AP-1 transcription factor subunit)
- KDM5D (lysine demethylase 5D)
- KRT5 (keratin 5)
- KYNU (kynureninase)
- MAP7 (microtubule associated protein 7)
- MSMB (microseminoprotein beta)
- NPY (neuropeptide Y)
- NQO1 (NAD(P)H quinone dehydrogenase 1)
- RAP1GAP (RAP1 GTPase activating protein)
- S100P (S100 calcium binding protein P)
- SERPINE1 (serpin family E member 1)
- SFN (stratifin)
- SLC7A11 (solute carrier family 7 member 11)
- SMAD3 (SMAD family member 3)
- SORD (sorbitol dehydrogenase)
- SPRR3 (small proline rich protein 3)
- STC2 (stanniocalcin 2)
- TBX3 (T-box transcription factor 3)
- TDP2 (tyrosyl-DNA phosphodiesterase 2)
- TNFAIP3 (TNF alpha induced protein 3)
- TSKU (tsukushi, small leucine rich proteoglycan)
- TXNRD1 (thioredoxin reductase 1)
- ZW10 (zw10 kinetochore protein)

Decreased expression (26):
CD24, XIST, AK4, RARRES2, FBL, LGR4, FLRT3, CMAHP, DUSP22, PSPH, FGFR1, OSBPL10, TFPI2, NFIB, TNFSF10, SEMA3C, IFITM1, NNMT, ENPP2, LOC100505650, SPON1, FSTL1, PTGER4, PDZK1IP1, TNNT1,
CDK14
